Organism: Homo sapiens
Source: Enrichr library Disease Perturbations from GEO
Set type: genes differentially expressed in disease samples or models against controls
Resource: http://www.ncbi.nlm.nih.gov/geo/

Up-regulated or higher (261):
ACSL1, ACTR2, ALDOA, ALOX5AP, AQP9, ARID5B, ARPC3, ASAH1, ATF3, ATP5F1E, ATP5MG, ATP5PD, BASP1, BCL2A1, BEX3, C5AR1, CA2, CALM2, CAMP, CAPZA1, CAVIN2, CCL5, CD302, CD3D, CD53,
CD69, CD74, CD83, CD8A, CLEC7A, CLU, CMPK1, CNBP, COX7A2, COX7A2L, COX7C, CRTC3, CSGALNACT1, CST3, CSTA, CTNNB1, CXCL2, CXCL8, CYAT1, DUSP1, DUSP5, DYNLRB1, DYNLT1, EEF1G, EEF2,
EGR1, EIF3E, EIF3H, EIF3L, EVI2B, F13A1, FBL, FCER1G, FCGR3B, FOS, FOSB, FPR1, FTH1, FTH1P5, FTL, FXYD5, FYN, G0S2, GAB2, GABARAP, GBP2, GNAS, GNG10, GNG11, GNG5,
GPR183, GPSM3, GPX1, GSTO1, GTF3A, H2AC19, H2AC6, H2BC12, H2BC12L, H2BC21, H3C10, H3P6, HBEGF, HCAR3, HCLS1, HECA, HINT1, HLA-DPB1, HLA-DQA1, HLA-DRA, HLA-DRB1, HLA-DRB5, HLA-E, HMGN2, HUWE1,
IFITM1, IFITM2, IGK, IGL, IGLV1-44, IRAK1, IRS2, ISCU, ITK, ITM2B, KCMF1, KLF10, KLF4, LAPTM5, LCN2, LDHA, LDHB, LITAF, LPAR6, LTA4H, LTB, LTF, LYZ, MAFB, MAFF,
MAL, MAP1LC3B, MAP3K7CL, MARCHF2, MBNL1, MCUB, MFSD1, MLH3, MMD, MXRA7, MYL12B, NAMPT, NAP1L1, NBPF10, NBPF15, NCK2, NCOA4, NELL2, NFIL3, NOP10, NPTN, NRGN, NSA2, ODC1, OLA1,
PABPC1, PABPC3, PARK7, PCBP1, PCNP, PDLIM1, PF4, PGRMC1, PHB2, PHC2, PLAUR, PLSCR1, PNRC1, PPBP, PPIA, PPP1R15A, PRKAR2B, PTGS1, PTGS2, PTPRE, PTPRO, RAP1A, RAP2B, RASGRP1, RASSF2,
RBX1, RGS2, RHOB, RLIM, RNF11, RPL12, RPL22, RPL23A, RPL26, RPL27, RPL28, RPL30, RPL36, RPL37, RPL39, RPL7A, RPL9, RPLP0P6, RPS13, RPS20, RPS23, RPS26, RPS27, RPS27A, RPS4X,
RPS5, RPS7, RUFY1, S100A12, S100P, SAMSN1, SARAF, SAT1, SDCBP, SERPINB2, SGK1, SH3BGRL, SH3BGRL3, SH3YL1, SLA, SLC2A3, SMCHD1, SNN, SNRPD2, SOD2, SPARC, SPCS1, SRGN, SUMO3, TAF10,
TAGLN2, TALDO1, TCF7, THBD, THBS1, TIMP1, TIPARP, TMEM123, TMEM176A, TMEM176B, TNFRSF1B, TOB1, TOMM6, TOMM7, TREM1, TRIB1, TSC22D1, TUBA1A, TUBA1B, TUBA1C, TUBA4A, TUBB4B, UBE2D3, UQCRQ, UXT,
VAMP7, VCL, VIM, VNN2, VOPP1, VPS51, WAS, XPO6, YPEL5, ZFAND5, ZFP36

Down-regulated or lower (339):
ABCF1, ABHD17A, ACTB, ACTG1, ACTR3, ADD3, ADGRE5, AHNAK, ANKHD1, ANXA1, ANXA2, ANXA6, AP2M1, ARF1, ARHGDIB, ARL6IP5, ARPC2, ARPC5L, ARRB2, ATF4, ATP5F1B, ATP6V0B, ATP6V1B2, ATP6V1G1, B2M,
BHLHE40, BIN2, BLCAP, BNIP3L, BRD2, BST2, BTG1, BTN3A2, BUB3, C11orf21, CBX6, CCL3, CCL4, CCND3, CCNI, CCNL1, CCT2, CD164, CD247, CD52, CDC37, CDC40, CDK5RAP3, CEBPB, CELF2,
CFAP20, CFL1, CHD1, CLEC2B, CLK4, CNOT8, COQ8A, COX6C, COX8A, CPVL, CSTB, CTSH, CTSS, CTSW, CX3CR1, CXCR4, CYBA, DCP1A, DCP2, DDOST, DDX1, DDX21, DDX39A, DDX3Y, DDX47,
DDX5, DHX15, DLST, DNAJA1, DNAJC2, EAPP, EEF1A1, EEF1A1P9, EFHD2, EIF1, EIF2AK3, EIF4A1, EIF4A2, EIF4A3, EIF4H, EIF5, EIF5A, ELF2, EMP3, ERH, FBXO7, FCGR3A, FCN1, FKBP11, FOXO3,
GAPDH, GCH1, GGNBP2, GLRX5, GNLY, GOLGA8H, GSAP, GTF2B, GUSB, GZMA, GZMB, GZMH, GZMK, H3-3B, HBA1, HBB, HHEX, HK3, HLA-A, HLA-B, HLA-C, HLA-DPA1, HLA-F, HLA-G, HLA-J,
HMGB1, HMGN1, HMGN3, HNRNPA1, HNRNPA1P10, HNRNPK, HNRNPM, HNRNPU, HSP90AA1, HSP90AB1, HSPA5, HSPA8, HSPA9, ID1, ID2, ID2B, IER5, IL2RB, IP6K2, IRF8, ISG15, IST1, ITGAL, ITGB2, KDM5D,
KIF5B, KLF6, KLHDC2, KLRB1, KLRF1, KLRK1, LAMTOR5, LBR, LGALS1, LGALS2, LGALS3, LMO2, LST1, MAPRE1, MCL1, MIR22HG, MS4A6A, MSL2, MT1H, MT1HL1, MT1X, MT2A, MTCH1, MXI1, MYLIP,
MYO1F, NACA, NAE1, NAGK, NARS1, NBPF14, NDUFB2, NDUFC2, NDUFS3, NDUFV2, NECAP1, NFKB1, NFKBIA, NKG7, NONO, NOP53, NPIPA1, NPM1, NXF1, OAT, OGA, OGT, OPHN1, PABPN1, PARP8,
PCBP2, PDIA3, PGGHG, PIEZO1, PIK3IP1, PJA2, PKD1P1, PLEK, PMAIP1, PNN, PNRC2, POLE3, POLR1D, POLR2J, POLR2J2, PPIB, PPP1CA, PRF1, PRPF8, PSAP, PSMC2, PSMD11, PSMD6, PSME2, PSMG2,
PTGDS, PTMA, PTMAP5, PTP4A2, PTPN6, PTTG1IP, RAB5IF, RAB8A, RAN, RASGRP2, RBM22, RBM38, RBM39, RHOA, RLF, RNH1, RPF1, RPL10A, RPL11, RPL13A, RPL13AP6, RPL18AP3, RPL19, RPL27A, RPL32,
RPL6, RPLP0, RPS15, RPS15A, RPS19, RPS2, RPS25, RPS28, RPS29, RPS3A, RPS4Y1, RPS6, RPS8, RPS9, RSL24D1, RSRC2, RUNX3, S100A10, S100A9, SAP30BP, SATB1, SCO2, SEC24C, SEC61B, SELENOT,
SELL, SERTAD2, SET, SETD5, SF3B2, SFPQ, SH2B3, SKP1, SLC20A1, SLC25A6, SLC30A1, SLC38A1, SLC38A2, SLC7A7, SLTM, SNRNP70, SNRPB, SORL1, SPON2, SRSF2, SRSF5, SUB1, SULT1A1, SULT1A4, SUSD6,
SUZ12, TARP, TCIRG1, TENT5A, TKT, TMA7, TMBIM6, TMEM135, TMSB10, TNFAIP2, TNFAIP3, TPT1, TRAC, TRAJ17, TRBC1, TRDV3, TRGC2, TRIM22, TXNIP, TYROBP, UBA52, UBB, UBC, UBE2G1, UBE2N,
UQCR10, USP3, USP7, USPL1, VAMP3, YTHDC1, YTHDF1, YWHAB, ZAP70, ZC3H11A, ZDHHC7, ZNF207, ZNF706, ZNF91

Set: Crohn's disease DOID-8778 human GSE3365 sample 794
Study: GSE3365
